Organism: Homo sapiens
Source: Enrichr library LINCS L1000 Chem Pert
Set type: genes differentially expressed after treatment with a drug or compound
Resource: https://clue.io/

Up-regulated or higher (120):
- EPHA3 (EPH receptor A3)
- ARID1A (AT-rich interaction domain 1A)
- EXOSC5 (exosome component 5)
- HNRNPAB (heterogeneous nuclear ribonucleoprotein A/B)
- HNRNPH2 (heterogeneous nuclear ribonucleoprotein H2)
- SYNGR3 (synaptogyrin 3)
- FOXC2 (forkhead box C2)
- TMEM258 (transmembrane protein 258)
- MBNL1 (muscleblind like splicing regulator 1)
- CTRB2 (chymotrypsinogen B2)
- MISP (mitotic spindle positioning)
- CD40 (CD40 molecule)
- ASB4 (ankyrin repeat and SOCS box containing 4)
- LOXL1 (lysyl oxidase like 1)
- DAP (death associated protein)
- KIF18B (kinesin family member 18B)
- ARMH3 (armadillo like helical domain containing 3)
- AMZ2 (archaelysin family metallopeptidase 2)
- DKFZP434A062 (uncharacterized LOC26102)
- CACFD1 (calcium channel flower domain containing 1)
- DSG2 (desmoglein 2)
- PKP3 (plakophilin 3)
- HLF (HLF transcription factor, PAR bZIP family member)
- PCCB (propionyl-CoA carboxylase subunit beta)
- DCTD (dCMP deaminase)
- ERLIN1 (ER lipid raft associated 1)
- GRID2 (glutamate ionotropic receptor delta type subunit 2)
- PROS1 (protein S)
- RAC2 (Rac family small GTPase 2)
- ABCC6 (ATP binding cassette subfamily C member 6)
- AMACR (alpha-methylacyl-CoA racemase)
- CLN3 (CLN3 lysosomal/endosomal transmembrane protein, battenin)
- AKAP9 (A-kinase anchoring protein 9)
- LOC100170939
- F13B (coagulation factor XIII B chain)
- INAVA (innate immunity activator)
- NR0B2 (nuclear receptor subfamily 0 group B member 2)
- SH3BP5 (SH3 domain binding protein 5)
- UBQLN2 (ubiquilin 2)
- METTL4 (methyltransferase 4, N6-adenosine)
- GMPPA (GDP-mannose pyrophosphorylase A)
- GATA1 (GATA binding protein 1)
- TSPAN3 (tetraspanin 3)
- ALDOB (aldolase, fructose-bisphosphate B)
- CCDC7 (coiled-coil domain containing 7)
- LOC389906
- BNC2 (basonuclin zinc finger protein 2)
- DYNC2H1 (dynein cytoplasmic 2 heavy chain 1)
- CD81 (CD81 molecule)
- CMKLR1 (chemerin chemokine-like receptor 1)
- TAFAZZIN (tafazzin, phospholipid-lysophospholipid transacylase)
- USP14 (ubiquitin specific peptidase 14)
- BCAT2 (branched chain amino acid transaminase 2)
- ARHGAP25 (Rho GTPase activating protein 25)
- TOMM70 (translocase of outer mitochondrial membrane 70)
- DBH (dopamine beta-hydroxylase)
- ARF4 (ARF GTPase 4)
- CENPI (centromere protein I)
- ENDOU (endonuclease, poly(U) specific)
- EP300 (EP300 lysine acetyltransferase)
- KCND3 (potassium voltage-gated channel subfamily D member 3)
- ARID4A (AT-rich interaction domain 4A)
- BET1 (Bet1 golgi vesicular membrane trafficking protein)
- AASS (aminoadipate-semialdehyde synthase)
- FOXF1 (forkhead box F1)
- BBS4 (Bardet-Biedl syndrome 4)
- GNAZ (G protein subunit alpha z)
- B3GALT1 (beta-1,3-galactosyltransferase 1)
- MAP2K4 (mitogen-activated protein kinase kinase 4)
- BHLHE40 (basic helix-loop-helix family member e40)
- ABAT (4-aminobutyrate aminotransferase)
- NOC2L (NOC2 like nucleolar associated transcriptional repressor)
- CASKIN2 (CASK interacting protein 2)
- PPWD1 (peptidylprolyl isomerase domain and WD repeat containing 1)
- ABCA1 (ATP binding cassette subfamily A member 1)
- ATG12 (autophagy related 12)
- C11ORF48
- SNHG20 (small nucleolar RNA host gene 20)
- HOXA11 (homeobox A11)
- OR2W1 (olfactory receptor family 2 subfamily W member 1)
- PMM2 (phosphomannomutase 2)
- FH (fumarate hydratase)
- RPAP1 (RNA polymerase II associated protein 1)
- HOXD9 (homeobox D9)
- CD47 (CD47 molecule)
- CCNF (cyclin F)
- APBB2 (amyloid beta precursor protein binding family B member 2)
- COBL (cordon-bleu WH2 repeat protein)
- ATRAID (all-trans retinoic acid induced differentiation factor)
- ERGIC3 (ERGIC and golgi 3)
- CCL5 (C-C motif chemokine ligand 5)
- ANKRA2 (ankyrin repeat family A member 2)
- CREBL2 (cAMP responsive element binding protein like 2)
- AHNAK (AHNAK nucleoprotein)
- OTOF (otoferlin)
- CAPG (capping actin protein, gelsolin like)
- IL16 (interleukin 16)
- TM2D3 (TM2 domain containing 3)
- AMT (aminomethyltransferase)
- MBNL2 (muscleblind like splicing regulator 2)
- CREB1 (cAMP responsive element binding protein 1)
- ABI2 (abl interactor 2)
- PTK2B (protein tyrosine kinase 2 beta)
- FDFT1 (farnesyl-diphosphate farnesyltransferase 1)
- ARF6 (ARF GTPase 6)
- ADRA1A (adrenoceptor alpha 1A)
- MCOLN1 (mucolipin TRP cation channel 1)
- AKR1B1 (aldo-keto reductase family 1 member B)
- NR0B1 (nuclear receptor subfamily 0 group B member 1)
- GNL3LP1 (G protein nucleolar 3 like pseudogene 1)
- CLDN7 (claudin 7)
- ANKRD12 (ankyrin repeat domain 12)
- PRR5 (proline rich 5)
- ATP8B3 (ATPase phospholipid transporting 8B3)
- HLTF (helicase like transcription factor)
- HEBP1 (heme binding protein 1)
- EDEM3 (ER degradation enhancing alpha-mannosidase like protein 3)
- CDHR1 (cadherin related family member 1)
- CHMP1B (charged multivesicular body protein 1B)
- APEH (acylaminoacyl-peptide hydrolase)

Down-regulated or lower (71):
AASDHPPT, ADGRG1, ADRB2, AGK, AKAP13, ALDH3B1, ALG8, APOE, ARHGAP33, ARHGAP35, ARL6IP4, ASMT, ATP2A3, CASP10, CCDC6, CD6, CD80, CDC14B, CDK16, CGA, COCH, COL1A1, COPS7B, COPS8, CREBBP,
DCP1A, DCPS, DGCR6L, DGKE, DNAJA2, DUSP3, EBP, ETAA1, FBRS, FLNA, GABBR2, GAR1, GOLGA1, GPR161, GRK5, HBB, HLA-DRA, IL1R1, IMPDH1, KCND2, KLHL22, LSR, MLLT11, MLN, NET1,
NPEPL1, NRSN2, NRTN, NVL, PMS2P1, PSMB10, PTPN21, REEP4, RPA1, RREB1, SYNE2, TMEM230, TRAPPC6A, WDR83OS, WIPF2, ZNF783, ZNF787, ZNF79, ZNHIT2, ZNHIT3, ZNHIT6

Set: CPC016 MCF7 24H-ag 957-10.0
